Organism: Homo sapiens
Source: Enrichr library LINCS L1000 Chem Pert
Set type: genes differentially expressed after treatment with a drug or compound
Resource: https://clue.io/

Up-regulated or higher (31):
- ADA (adenosine deaminase)
- AFM (afamin)
- CRYZ (crystallin zeta)
- KLHL27 (kelch like family member 27)
- SKIC2 (SKI2 subunit of superkiller complex)
- GFPT1 (glutamine--fructose-6-phosphate transaminase 1)
- ADH5 (alcohol dehydrogenase 5 (class III), chi polypeptide)
- BIN3 (bridging integrator 3)
- APOA1 (apolipoprotein A1)
- KAZALD1 (Kazal type serine peptidase inhibitor domain 1)
- IL17RC (interleukin 17 receptor C)
- PKLR (pyruvate kinase L/R)
- ANK1 (ankyrin 1)
- CRH (corticotropin releasing hormone)
- CAPN10 (calpain 10)
- CLEC4A (C-type lectin domain family 4 member A)
- ICAM3 (intercellular adhesion molecule 3)
- OXA1L (OXA1L mitochondrial inner membrane insertase)
- DLGAP2 (DLG associated protein 2)
- DST (dystonin)
- IL6ST (interleukin 6 cytokine family signal transducer)
- DDB2 (damage specific DNA binding protein 2)
- EIF4G3 (eukaryotic translation initiation factor 4 gamma 3)
- PTK2B (protein tyrosine kinase 2 beta)
- ACOX1 (acyl-CoA oxidase 1)
- EBP (EBP cholestenol delta-isomerase)
- TRAM2 (translocation associated membrane protein 2)
- FOXM1 (forkhead box M1)
- IDUA (alpha-L-iduronidase)
- DHRS12 (dehydrogenase/reductase 12)
- TRIM13 (tripartite motif containing 13)

Down-regulated or lower (107):
- ABCC5 (ATP binding cassette subfamily C member 5)
- ABHD2 (abhydrolase domain containing 2, acylglycerol lipase)
- ABHD6 (abhydrolase domain containing 6, acylglycerol lipase)
- ACSBG1 (acyl-CoA synthetase bubblegum family member 1)
- AGFG2 (ArfGAP with FG repeats 2)
- AIP (AHR interacting HSP90 co-chaperone)
- AKR1B1 (aldo-keto reductase family 1 member B)
- ALG12 (ALG12 alpha-1,6-mannosyltransferase)
- ALX3 (ALX homeobox 3)
- AMACR (alpha-methylacyl-CoA racemase)
- ANXA11 (annexin A11)
- ARF1 (ARF GTPase 1)
- ARHGAP25 (Rho GTPase activating protein 25)
- ARHGAP33 (Rho GTPase activating protein 33)
- ARHGAP35 (Rho GTPase activating protein 35)
- ARHGEF17 (Rho guanine nucleotide exchange factor 17)
- ASMT (acetylserotonin O-methyltransferase)
- ATP2B1 (ATPase plasma membrane Ca2+ transporting 1)
- ATP2C1 (ATPase secretory pathway Ca2+ transporting 1)
- ATP5F1C (ATP synthase F1 subunit gamma)
- ATP6V1C1 (ATPase H+ transporting V1 subunit C1)
- ATXN10 (ataxin 10)
- ATXN7L1 (ataxin 7 like 1)
- AURKA (aurora kinase A)
- BAHCC1 (BAH domain and coiled-coil containing 1)
- BCLAF1 (BCL2 associated transcription factor 1)
- BHLHE40 (basic helix-loop-helix family member e40)
- BZW1 (basic leucine zipper and W2 domains 1)
- C2 (complement C2)
- C6orf47 (chromosome 6 open reading frame 47)
- CA4 (carbonic anhydrase 4)
- CACNB1 (calcium voltage-gated channel auxiliary subunit beta 1)
- CARMIL1 (capping protein regulator and myosin 1 linker 1)
- CBFA2T2 (CBFA2/RUNX1 partner transcriptional co-repressor 2)
- CCL5 (C-C motif chemokine ligand 5)
- CCN2 (cellular communication network factor 2)
- CCPG1 (cell cycle progression 1)
- CCR9 (C-C motif chemokine receptor 9)
- CDC40 (cell division cycle 40)
- CDC42EP4 (CDC42 effector protein 4)
- CHMP6 (charged multivesicular body protein 6)
- CLPTM1 (CLPTM1 regulator of GABA type A receptor forward trafficking)
- COBLL1 (cordon-bleu WH2 repeat protein like 1)
- COL6A1 (collagen type VI alpha 1 chain)
- COMMD8 (COMM domain containing 8)
- CPNE6 (copine 6)
- CPOX (coproporphyrinogen oxidase)
- CSNK1A1 (casein kinase 1 alpha 1)
- CTBP2 (C-terminal binding protein 2)
- CYP4A11 (cytochrome P450 family 4 subfamily A member 11)
- DDIT4 (DNA damage inducible transcript 4)
- DHRS9 (dehydrogenase/reductase 9)
- DIP2C (DIP2 acetate--CoA ligase C (putative))
- DLGAP1 (DLG associated protein 1)
- DNAJC24 (DnaJ heat shock protein family (Hsp40) member C24)
- DPP6 (dipeptidyl peptidase like 6)
- EDA (ectodysplasin A)
- EED (embryonic ectoderm development)
- EHMT1 (euchromatic histone lysine methyltransferase 1)
- EIF4E2 (eukaryotic translation initiation factor 4E family member 2)
- EIF5A (eukaryotic translation initiation factor 5A)
- EIF6 (eukaryotic translation initiation factor 6)
- EN1 (engrailed homeobox 1)
- FAM149B1 (family with sequence similarity 149 member B1)
- FAM153A (family with sequence similarity 153 member A)
- FBXO9 (F-box protein 9)
- FOLR1 (folate receptor alpha)
- FOXG1 (forkhead box G1)
- FOXO1 (forkhead box O1)
- FTCD (formimidoyltransferase cyclodeaminase)
- FUS (FUS DNA/RNA binding protein)
- GABRE (gamma-aminobutyric acid type A receptor subunit epsilon)
- GAD1 (glutamate decarboxylase 1)
- GNA11 (G protein subunit alpha 11)
- GRM2 (glutamate metabotropic receptor 2)
- GRN (granulin precursor)
- H4C4 (H4 clustered histone 4)
- HBB (hemoglobin subunit beta)
- HCRTR2 (hypocretin receptor 2)
- HDAC6 (histone deacetylase 6)
- HGFAC (HGF activator)
- HLA-DRA (major histocompatibility complex, class II, DR alpha)
- HNRNPAB (heterogeneous nuclear ribonucleoprotein A/B)
- IKBKB (inhibitor of nuclear factor kappa B kinase subunit beta)
- IKBKE (inhibitor of nuclear factor kappa B kinase subunit epsilon)
- IL4R (interleukin 4 receptor)
- JPT2 (Jupiter microtubule associated homolog 2)
- LINC01565 (long independently transcribed non-coding RNA 1565)
- LPGAT1 (lysophosphatidylglycerol acyltransferase 1)
- MRPL19 (mitochondrial ribosomal protein L19)
- MSH6 (mutS homolog 6)
- NALF1 (NALCN channel auxiliary factor 1)
- NGRN (neugrin, neurite outgrowth associated)
- NIPSNAP1 (nipsnap homolog 1)
- NOS3 (nitric oxide synthase 3)
- NPR2 (natriuretic peptide receptor 2)
- PSMG1 (proteasome assembly chaperone 1)
- RXYLT1 (ribitol xylosyltransferase 1)
- SESN1 (sestrin 1)
- SH3BP5 (SH3 domain binding protein 5)
- SMNDC1 (survival motor neuron domain containing 1)
- STK38 (serine/threonine kinase 38)
- TCERG1 (transcription elongation regulator 1)
- TNIP1 (TNFAIP3 interacting protein 1)
- TSPAN4 (tetraspanin 4)
- URI1 (URI1 prefoldin like chaperone)
- YKT6 (YKT6 vesicular SNARE protein)

Gene set: CPC014 HT29 6H-s1152-10.0
